Gene set: LJP005 MDAMB231 3H-neratinib-1.11
Species: Homo sapiens
Database: Enrichr library LINCS L1000 Chem Pert
Set type: genes differentially expressed after treatment with a drug or compound
Resource: https://clue.io/

Up-regulated or higher (33):
- AGR2 (anterior gradient 2, protein disulphide isomerase family member)
- AKR1C1 (aldo-keto reductase family 1 member C1)
- AKR1C2 (aldo-keto reductase family 1 member C2)
- ALDH1A1 (aldehyde dehydrogenase 1 family member A1)
- ANXA1 (annexin A1)
- APOC1 (apolipoprotein C1)
- APOE (apolipoprotein E)
- BHLHE41 (basic helix-loop-helix family member e41)
- CHAC1 (ChaC glutathione specific gamma-glutamylcyclotransferase 1)
- DDX3Y (DEAD-box helicase 3 Y-linked)
- DUSP5 (dual specificity phosphatase 5)
- FADS1 (fatty acid desaturase 1)
- FADS2 (fatty acid desaturase 2)
- GREB1 (growth regulating estrogen receptor binding 1)
- HGD (homogentisate 1,2-dioxygenase)
- HMGCS1 (3-hydroxy-3-methylglutaryl-CoA synthase 1)
- IL1B (interleukin 1 beta)
- KDM5D (lysine demethylase 5D)
- NEAT1 (nuclear paraspeckle assembly transcript 1)
- PYCARD (PYD and CARD domain containing)
- RHOB (ras homolog family member B)
- RPS4Y1 (ribosomal protein S4 Y-linked 1)
- S100A10 (S100 calcium binding protein A10)
- S100A7 (S100 calcium binding protein A7)
- SERPINF1 (serpin family F member 1)
- SH3BP4 (SH3 domain binding protein 4)
- SLC27A3 (solute carrier family 27 member 3)
- SPP1 (secreted phosphoprotein 1)
- TES (testin LIM domain protein)
- THBS2 (thrombospondin 2)
- TMX4 (thioredoxin related transmembrane protein 4)
- TRIB2 (tribbles pseudokinase 2)
- TSC22D3 (TSC22 domain family member 3)

Down-regulated or lower (14):
- IKZF1 (IKAROS family zinc finger 1)
- CEACAM6 (CEA cell adhesion molecule 6)
- CYP1B1 (cytochrome P450 family 1 subfamily B member 1)
- ID3 (inhibitor of DNA binding 3)
- EPHA3 (EPH receptor A3)
- BAZ1A (bromodomain adjacent to zinc finger domain 1A)
- CXCR4 (C-X-C motif chemokine receptor 4)
- DUSP6 (dual specificity phosphatase 6)
- PIN1 (peptidylprolyl cis/trans isomerase, NIMA-interacting 1)
- CTSS (cathepsin S)
- SLPI (secretory leukocyte peptidase inhibitor)
- E2F2 (E2F transcription factor 2)
- RBM34 (RNA binding motif protein 34)
- JPT1 (Jupiter microtubule associated homolog 1)
